Organism: Mus musculus
Source: Enrichr library SysMyo Muscle Gene Sets
Set type: genes differentially expressed in disease samples or models against controls
Resource: http://sys-myo.rhcloud.com/

Up-regulated or higher (232):
Acsl5 Acta1 Adamts2 Adcy7 Aldh1a2 Ankrd1 Anxa1 Anxa2 Anxa3 Anxa4 Anxa5 Ap1s2 Aqp8 Arl4c Arpc4 Aspn Atad2 Atp8b1 Basp1 BC028528 Bgn C1qa C1qb C1qc C1qtnf6
Capg Carhsp1 Casp8 Cavin3 Cbr2 Ccn2 Ccna2 Ccnb2 Ccnd1 Cd109 Cd14 Cd34 Cd44 Cd68 Cd9 Cdc20 Cdca3 Cdk1 Cenpt Cilp Ckap2 Cks1b Clic1 Clu Cmtm3
Cnksr1 Cnn3 Col14a1 Col18a1 Col1a1 Col1a2 Col3a1 Col4a1 Col5a1 Col5a2 Col6a1 Col6a2 Col6a3 Col8a1 Coro1a Cox19 Creb3l2 Crip1 Crlf2 Csrp1 Csrp2 Ctla2a Ctsz Cyb561 Ddah2
Dpysl3 Ecscr Efemp2 Efhd2 Elovl1 Emilin1 Emp1 Emp3 F2r Fam111a Fat1 Fbn1 Fhl1 Fn1 Frzb Fscn1 Fstl1 Fxyd5 Gask1b Gnai3 Gpr153 Gpx8 Gusb H2ax Haus8
Hcls1 Hexb Higd1b Hmgn3 Dap Icam2 Ifit2 Ift122 Igfbp7 Itih5 Itpripl2 Jpt1 Jun Kif22 Klhl6 Lama4 Laptm5 Lasp1 Lgals9 Litaf Lmnb1 Loxl1 Loxl2 Loxl3 Lsp1
Ltbp2 Lum Lxn Lyz2 Mall Marcksl1 Mcam Mcm3 Mcm5 Mcm7 Meox1 Mest Mfap4 Mfap5 Mlkl Mllt11 Msn Mybpc2 Myh10 Myh7 Myof Naalad2 Ncaph Ndn Niban2
Nid2 Npdc1 Nppa Nppb Nrep Nrp2 Nupr1 Ostf1 P2ry6 Papss1 Pcolce Pdlim1 Pdpn Pea15a Pecam1 Phlda3 Phldb2 Pla1a Plat Pls3 Postn Ppic Prc1 Prcp Prkcb
Cap1 Prxl2b Psat1 Ptgis Pxdn Pmp22 Rab31 Rbp1 Rell1 Rhoc Rhog Ripk3 Rras Rrm1 Rtn4 S100a6 Samd9l Scpep1 Serpina3n Serpine2 Serpinf1 Sertad4 Sh3bgrl Sh3bgrl3 Slc39a10
Snx7 Sparc Srpx2 Stk10 Sulf1 Synpo2l Tagln2 Tceal9 Tgfb3 Tgfbi Thbs1 Thy1 Timp1 Tk1 Tlr13 Tmem119 Tmem165 Tmem176a Tmem176b Tmsb4x Tnfaip8l1 Tnfrsf12a Top2a Lcp1 Tpm2
Tpm4 Tspan6 Tspo Tubb5 Uchl1 Vim Rad51

Gene set: MGS1501 Murine ventricle transverse aortic constriction v control GSE5500
Study: GSE5500
